LJP005 MCF10A 3H-pelitinib-0.12
Homo sapiens, Enrichr library LINCS L1000 Chem Pert

Set type: genes differentially expressed after treatment with a drug or compound
Resource: https://clue.io/

Up-regulated or higher (38):
AKR1C3, ASNS, CBS, CDH1, CFH, CHAC1, CTH, CXCL5, CYP4B1, DDIT4, DNAJB2, FGFR2, GJA1, GPX3, GULP1, H1-2, HERPUD1, ID2, ITM2A, KRT7, MAOA, MTSS1, NUPR1, PAPSS2, PCK2,
PDE4DIP, PHGDH, PLA2G2A, PSAT1, RGS2, SLC1A1, SLC7A11, TCF4, TMT1A, TPD52L1, TSC22D3, TXNIP, VAV3

Down-regulated or lower (81):
ACTN1, ADM, AREG, ARHGEF2, ARL4C, BAG2, BCL3, CADM1, CCN1, CCND1, CEACAM6, CXCL8, DCBLD2, DKK1, DNAJA3, DUSP4, DUSP6, EGR1, EGR2, EGR3, EGR4, EIF4A1, ELK3, EMP1, ENC1,
EPHA2, F3, FERMT2, FOS, FOSB, FOSL1, GEM, GNL3L, HBEGF, HIC2, HMGA2, IER2, IER3, IGF2BP3, IL1B, ITPR1, KLK6, LDLR, LIF, MAFF, MARCKS, MYC, MYLK, NET1, NOP16,
OSBPL10, PHLDA1, PHLDA2, PLAUR, PPBP, PRKAR2B, RPIA, RRS1, S100A12, SCG5, SERPINB2, SLC16A3, SLC20A1, SOX9, SPAG4, SPRY2, SPRY4, SRRM2, STX1A, TICAM1, TM4SF1, TMEM158, TNC, TNFRSF12A, TOP1,
TRIB2, TSC22D2, TSPAN5, VEGFA, ZFP36, ZYX
